Organism: Homo sapiens
Source: Harmonizome dataset LINCS L1000 CMAP Signatures of Differentially Expressed Genes for Small Molecules
Set type: small molecule perturbation
Association: gene-small molecule associations by differential expression of gene following small molecule perturbation
Measurement: gene expression by L1000 assay

Increased expression (64):
- 1060P11.3
- ADO (2-aminoethanethiol dioxygenase)
- AEBP1 (AE binding protein 1)
- ALDOC (aldolase, fructose-bisphosphate C)
- ATF3 (activating transcription factor 3)
- BAMBI (BMP and activin membrane bound inhibitor)
- BCHE (butyrylcholinesterase)
- BMP2 (bone morphogenetic protein 2)
- CCN2 (cellular communication network factor 2)
- CD55 (CD55 molecule (Cromer blood group))
- CDH11 (cadherin 11)
- CFB (complement factor B)
- CLC (Charcot-Leyden crystal galectin)
- COL11A1 (collagen type XI alpha 1 chain)
- COL16A1 (collagen type XVI alpha 1 chain)
- COMP (cartilage oligomeric matrix protein)
- CSAD (cysteine sulfinic acid decarboxylase)
- CXCR4 (C-X-C motif chemokine receptor 4)
- CYP1B1 (cytochrome P450 family 1 subfamily B member 1)
- DDIT3 (DNA damage inducible transcript 3)
- DDIT4 (DNA damage inducible transcript 4)
- FKBP11 (FKBP prolyl isomerase 11)
- GADD45A (growth arrest and DNA damage inducible alpha)
- GADD45B (growth arrest and DNA damage inducible beta)
- GAS1 (growth arrest specific 1)
- GATA6 (GATA binding protein 6)
- GFPT1 (glutamine--fructose-6-phosphate transaminase 1)
- HEBP1 (heme binding protein 1)
- HERPUD1 (homocysteine inducible ER protein with ubiquitin like domain 1)
- ID2 (inhibitor of DNA binding 2)
- IGHM (immunoglobulin heavy constant mu)
- IGKV3-20 (immunoglobulin kappa variable 3-20)
- IGLV3-19 (immunoglobulin lambda variable 3-19)
- IRS2 (insulin receptor substrate 2)
- KLF4 (KLF transcription factor 4)
- MAFB (MAF bZIP transcription factor B)
- MS4A6A (membrane spanning 4-domains A6A)
- MSLN (mesothelin)
- NR4A2 (nuclear receptor subfamily 4 group A member 2)
- NR4A3 (nuclear receptor subfamily 4 group A member 3)
- NUPR1 (nuclear protein 1, transcriptional regulator)
- PCDH7 (protocadherin 7)
- PER1 (period circadian regulator 1)
- PMAIP1 (phorbol-12-myristate-13-acetate-induced protein 1)
- PNKP (polynucleotide kinase 3'-phosphatase)
- PXDN (peroxidasin)
- RARRES2 (retinoic acid receptor responder 2)
- RGS2 (regulator of G protein signaling 2)
- RHOB (ras homolog family member B)
- RPL10 (ribosomal protein L10)
- S100P (S100 calcium binding protein P)
- SCUBE2 (signal peptide, CUB domain and EGF like domain containing 2)
- SEMA3C (semaphorin 3C)
- SERP1 (stress associated endoplasmic reticulum protein 1)
- SH3BGRL (SH3 domain binding glutamate rich protein like)
- SIK1 (salt inducible kinase 1)
- SLC3A2 (solute carrier family 3 member 2)
- SULF1 (sulfatase 1)
- TGFBI (transforming growth factor beta induced)
- THBS2 (thrombospondin 2)
- TMEM45A (transmembrane protein 45A)
- TPBG (trophoblast glycoprotein)
- XBP1 (X-box binding protein 1)
- ZFP36L1 (ZFP36 like 1 zinc finger CCCH-type)

Decreased expression (57):
ABLIM1, ADCY1, AGPAT5, ALDH1A1, ANP32A, APLP2, ARHGAP32, ARID4B, ATP6V1H, B4GALT5, BEX1, CA2, CENPF, CEP170, CLCA4, CLTC, COCH, COL1A2, CXCL14, DARS1, DLD, DPP8, ELOVL5, ENPP2, EVL,
FASTKD5, FGFR1, FKBP1A, FN1, FRYL, HEY1, HOXA5, IARS2, IGL, ITPKB, KRT5, LBR, LMO2, MFHAS1, MGLL, MREG, NFIB, NTS, PSIP1, RAB3GAP2, RHCG, SLC5A3, SORL1, TFF3, TFPI,
TIAM1, TOP2A, TOR1A, TXNRD1, UBE3C, UCHL1, ZBTB18

Gene list: BRD-A02481876_Importazole_NCIH1836_6.0_h_60.0_um
